CPC006 CL34 6H-phorbol-12-myristate-13-acetate (pma)-10.0
Homo sapiens, Enrichr library LINCS L1000 Chem Pert

Set type: genes differentially expressed after treatment with a drug or compound
Resource: https://clue.io/

Up-regulated or higher (177):
ARHGEF15, CCND1, HLTF, JPT2, ITPR1, APBA1, MIR9-1HG, BBX, ATF4, ESD, CREB3L1, APOE, CLDN15, ENPP1, ST3GAL6, ASMT, ZNF821, XPNPEP2, EIF4E2, RBCK1, ATXN2L, ADAP2, CCL18, CEP131, PDE4DIP,
CCR9, CAT, PCGF2, GPC1, EPOR, PKIG, EIF2S2, F11R, BMP10, ARHGAP25, CAPG, FAM149B1, DCTN5, CCDC106, ARID1A, CARMIL1, SYNGR3, ACTG1, CNOT6, HSD17B11, ATG9A, ATP6V0C, RAC2, EHMT1, AMACR,
CCHCR1, TMEM230, ADRA2A, DDIT4, CAPZA2, VAV3, CALR, FDFT1, PMPCA, NALF1, TLE6, CENPS, CALM1, SLC14A2, IL22RA1, PRKAR1A, ARHGEF3, ASAP2, CLN8, AFF1, CTRB2, HCN2, NR2F6, BHLHE40, LDLRAD4,
KDM5A, EDEM3, CELF2, CCL5, ACOT11, OR2B2, AURKA, CAPN6, EMSY, GPR22, AMDHD2, MAP2K2, CERS4, CDH15, DPM2, COL19A1, SYK, PNLIPRP2, ALOX5AP, BOP1, ADRA2B, NOSIP, CTBP1, SORBS3, RARB,
C6orf62, COPS3, ALDH7A1, HKDC1, ATP2B1, CEP72, MRPL11, CLDN7, CLEC4A, AHNAK, GINS4, ENDOU, CAMK1D, HOXA11, SH3BP5, DYNLT1, FGF5, EPS8, ASIC2, P2RY14, RFC5, BORCS6, MTMR7, ABCA5, CDC40,
CBX3, EPHA7, NFKBIA, ADH5, REX1BD, DKK3, CACNG5, ITGB3, ATP2C1, IGKC, CFH, CAMK1G, CPS1-IT1, AP1M2, HIGD1B, GBX2, ATP11A, CPN2, CACNG4, ATP6V1C1, DSN1, CHRNA3, PMP22, ARIH1, BLTP1,
AIMP2, PPIL2, HLA-DRA, RAP1GAP, HTR5A, PRKAR1B, ARID5B, DNAI2, RAD51C, KIF5C, ACSBG1, NUSAP1, ADGRE5, APMAP, NPBWR2, INTS3, HLF, ABHD2, CDC14B, ARHGAP28, ABCA6, NCR3, HEBP1, ATP5F1D, C1orf35,
AK2, EIF6

Down-regulated or lower (55):
- ACO2 (aconitase 2)
- APOC4 (apolipoprotein C4)
- BRCA2 (BRCA2 DNA repair associated)
- JMJD7 (jumonji domain containing 7)
- TJAP1 (tight junction associated protein 1)
- BMAL1 (basic helix-loop-helix ARNT like 1)
- ABCC8 (ATP binding cassette subfamily C member 8)
- ASGR2 (asialoglycoprotein receptor 2)
- SMYD3 (SET and MYND domain containing 3)
- ZSCAN12 (zinc finger and SCAN domain containing 12)
- DNAJC4 (DnaJ heat shock protein family (Hsp40) member C4)
- PTMA (prothymosin alpha)
- NR4A2 (nuclear receptor subfamily 4 group A member 2)
- TBX10 (T-box transcription factor 10)
- SLC3A2 (solute carrier family 3 member 2)
- DNAJB1 (DnaJ heat shock protein family (Hsp40) member B1)
- OGT (O-linked N-acetylglucosamine (GlcNAc) transferase)
- SLC38A7 (solute carrier family 38 member 7)
- CLEC1B (C-type lectin domain family 1 member B)
- APEX1 (apurinic/apyrimidinic endodeoxyribonuclease 1)
- FKBP1A (FKBP prolyl isomerase 1A)
- ID4 (inhibitor of DNA binding 4)
- EIF3H (eukaryotic translation initiation factor 3 subunit H)
- TP53BP2 (tumor protein p53 binding protein 2)
- LMX1B (LIM homeobox transcription factor 1 beta)
- ADCY9 (adenylate cyclase 9)
- AGGF1 (angiogenic factor with G-patch and FHA domains 1)
- ALDH9A1 (aldehyde dehydrogenase 9 family member A1)
- CD68 (CD68 molecule)
- AMOT (angiomotin)
- GP6 (glycoprotein VI platelet)
- PLSCR2 (phospholipid scramblase 2)
- ABCC6 (ATP binding cassette subfamily C member 6)
- SLC29A1 (solute carrier family 29 member 1 (Augustine blood group))
- ZNF669 (zinc finger protein 669)
- ZSCAN16 (zinc finger and SCAN domain containing 16)
- CYB561 (cytochrome b561)
- ALDOA (aldolase, fructose-bisphosphate A)
- KCND2 (potassium voltage-gated channel subfamily D member 2)
- KDSR (3-ketodihydrosphingosine reductase)
- ATP2C2 (ATPase secretory pathway Ca2+ transporting 2)
- USP7 (ubiquitin specific peptidase 7)
- HDLBP (high density lipoprotein binding protein)
- RFPL2 (ret finger protein like 2)
- ZZEF1 (zinc finger ZZ-type and EF-hand domain containing 1)
- TOX4 (TOX high mobility group box family member 4)
- RETREG2 (reticulophagy regulator family member 2)
- CYP2E1 (cytochrome P450 family 2 subfamily E member 1)
- ZYX (zyxin)
- ANK1 (ankyrin 1)
- SSTR3 (somatostatin receptor 3)
- IKBKE (inhibitor of nuclear factor kappa B kinase subunit epsilon)
- KRT4 (keratin 4)
- CYB5B (cytochrome b5 type B)
- B4GALT7 (beta-1,4-galactosyltransferase 7)
